Silenced gene: NRSN2
Species: Homo sapiens
Database: CM4AI KOLF21J CRISPRi Gene Perturbation Atlas, Harmonizome

Up-regulated genes (231):
ADH1A, STING1, CLEC12A, PRRC1, CMTM7, TG, BMP8B, TMEM191B, LZTFL1, RSAD2, SFR1, IER5L, SLC22A24, CERS2, INKA1, SLX1A, SP140L, F2RL3, TACR2, LOC124901449, FATE1, AGR2, MT3, ZNF772, PTPN22,
MS4A7, ACVRL1, ZFP69B, FGD4, WNT7A, CARD18, SPATA31F3, CNTF, SERTM2, TWIST1, THTPA, ADGRG7, IST1, LRRC10B, HES7, LRRC25, CDKN2A, KMO, THOP1, FOXO6, HAND2, LRTM2, KIF17, MYADML2, CCR8,
GADL1, PCDHB1, SLC22A10, FCMR, ELAPOR1, PCNX3, PLEKHH3, TBX5, NBPF9, MPZL3, TRIML1, CDC42EP4, REEP6, ITGAD, NUMB, FETUB, DYNAP, ZC3H12D, TNFRSF10B, APCDD1, ZMAT4, CASTOR2, TRAF6, SYNGR2, PCYT1B,
FOXG1, LRIT3, BLTP3A, LMOD3, SLC36A2, EAF1, FAM153A, PNMA5, SLC25A41, KRABD1, ALOX15B, OR52I2, MEPE, HABP2, TAF1L, HECTD4, DDX25, UCN3, TRIM31, ITGBL1, DEFB134, FCN1, MGAM2, SPRED1, TRPM7,
CLDN34, MIA, PLCD4, MEOX1, SPDYE2B, SNRNP25, TMCO2, LYVE1, FOLR1, SLC25A27, NOX1, PCDHGA3, PCDHGB3, SLC25A36, SPDYE9, GALR2, RNASE9, PCDHA3, RGS13, PNLDC1, IL26, BCL2A1, VEGFC, SLC5A12, TAL1,
ZNF573, STX2, ROPN1B, DDX54, CPB1, CSNK2A3, GSTT2B, FAM234A, PSCA, ZSCAN23, LOC124909439, USP9X, CDHR4, TIGIT, IL12A, NLRP6, TMEM132D, C2CD2L, ALG13, CXCR3, FABP1, PLEKHA2, PKLR, KRT23, TPSB2,
CSF3R, GATA6, TMEM178A, RETSAT, ISCA2, MSI2, ZPLD1, FAM240A, ZBTB47, ARL13A, CCK, TDRD1, C13orf46, CHRNB4, ALDH8A1, H4C4, C13orf42, MAGEB3, NXNL1, MTNR1A, GNGT2, OR2A25, MYOZ2, RFWD3, CAMP,
GNAT3, LRRC37A3, SAMD15, EVPLL, ZNF703, OR2D3, SERPINA6, IL22RA1, SLC48A1, TSSK4, DLL4, CD300LF, P4HA1, PROX2, DEFB1, NEFH, MT2A, ST18, INSYN1, ITLN2, FZD1, MILR1, SHPK, TGM5, COL19A1,
HIGD1C, PTGER2, CAPSL, SLC30A1, COX7B2, NEUROD2, SIRT2, STAP1, ARX, MGLL, OR2AJ1, CTPS1, PIK3R6, LIX1, COL11A2, ACKR2, PCDHGB5, PALS1, CAGE1, SMCO1, RNFT2, PRSS33, PTHLH, METTL16, TMEM151A,
PGR, TAF9B, MEIOSIN, APOL3, OR5A2, UBASH3A
